# A-CA-04-2009(H1N1)_24Hour_None_GSE40844

Organism: Homo sapiens
Source: Harmonizome dataset GEO Signatures of Differentially Expressed Genes for Viral Infections
Set type: virus perturbation
Association: gene-virus associations by differential expression of gene following viral infection
Measurement: gene expression by microarray

Increased expression (300):
TRIM22 SMARCA5 FGF18 MX2 DCLRE1C GHRLOS IFI35 RRN3P1 LAMP3 SAMD9 RRAD SGK1 OAS1 SLC17A8 CXCL10 IFIT3 CXCL11 ABL2 IRF9 NFKB2 IRF7 RSAD2 IFIT5 SOST MUCL3
PYGM KLRC4 NDUFA12 SRGN IFI44L OAS2 FOXD4 FLJ13224 HLA-DRA LOC401317 CCL5 LOC100507140 EDN1 MX1 XAF1 ZNFX1 LLPH IFIT2 AMPD1 ADAP2 PAPLN ESM1 CD200 GBP3 ZBP1
USP18 ANGPTL4 ETV7 PLPP6 DDX60 KANSL1-AS1 GIMAP8 MYD88 LOC646903 FNIP1 SP140L FBXO6 LGALS9C NUAK1 RIPK2 CNPY2 GOLGA6L6 CXCR4 DNAH12 LAP3 REC8 TMEM106A DDX3Y ZNF252P RND2
RND1 DDX60L AVIL FHOD3 NPTX1 CPEB4 SNX31 IQUB PAM16 PIN4 SAMHD1 IDO1 VCF2 SPDYA TSHR MT1E PARP12 POTEM SLC15A3 BATF2 WDR49 TNFRSF9 DUSP8 UCHL3 CFH
YEATS2 APOL3 SNRPN RPL30 ITGB3BP FLJ40536 LY6G5B PARP14 SMG1P1 RFPL1 USP30-AS1 MED17 GALNT10 STK17A LSM3 USP41P SRF DLL1 COL3A1 SCML1 GTF2IRD2 SNRPB2 MT1X LYG2 SPDYE7P
SENP6 TMEM140 XIRP2 MLNR GBP4 CFAP53 TNF LOC285957 TRIM14 PML PTPN2 NUAK2 UBE2B RTP4 FAP MBOAT4 TRIM25 IL20 RPS27 CDKN1A MT1H LOC644656 HERC5 POTED POLR2M
TAP1 CXCL3 LIX1 MT1L IFI27 FOS PDZD7 IL13 TNFAIP6 GABPB1-AS1 POTEE SIRT5 SLC25A28 PPIF CIBAR2 ATP2A1 UFM1 FAT2 C6orf52 BCL10 DPH3P1 WASHC3 HEXIM1 ATP6V1G1 NDUFA6
IL1A FCGR1BP CWC25 CFAP96 MXD1 TMPRSS11F MMP12 BST2 IFITM1 OAS3 GPLD1 EAF1 SLC9B1 LOC729887 IFNB1 TNFAIP3 C3orf36 IFITM4P ANKRD20A5P ATF3 PPP1R8 SLC2A1 RASGRP3 LOC100287015 HPR
SERTAD4BP SLC38A6 TCIM PPIC CCR1 ATP8A2 GCG BCAR1 ARHGAP30 LOC646626 EPM2AIP1 TF EPSTI1 ERV3-2 POTEB RPL36A TCEAL1 RBM26-AS1 LSM6 MRPS33 MKKS MRPS18C DNAJB14 GYS2 LOC401098
DDR2 MT1G TRIM48 CCR7 OBSCN GPCPD1 C1orf162 CUL5 LNPEP ENO3 GJB7 BLZF1 KLRC1 SP110 ZNF202 POLR1F HOXD8 RPS18 SIGLEC9 GBP1 HCG4 MICAL2 SPTLC1 HAPLN2 SECISBP2
MT2A KRT13 PRR15 PHYHD1 LOC100507165 GADD45B UBE2Q1 CPT1C GRPEL1 FGF7 IL11 SHISA5 MGARP EIF2AK2 POLR2K LEP SYNPO2 LOC100506253 SURF2 SDHAF3 TRIM56 TTTY3 TRANK1 PRDM10-DT ELOA3P
NDUFA7 MB21D2 LOC100287049 JUNB SHFL MPP4 DHX34 P2RX1 DAND5 HLA-F-AS1 COLEC11 PLSCR2 BEST3 CCR6 RPL12 CASP1 PLEKHA4 TMEM154 RBM18 CFAP206 SEMG1 LAG3 SERPING1 SQLE ZCCHC2

Decreased expression (300):
ABCF3 LRRC31 SEPHS1 MELTF ARHGEF11 GPR161 TRIML2 MRAP2 EFNA5 SPART GGT2P PIP5KL1 CLU HOXA13 WDR19 ACP3 SYTL5 LOC389705 STAT5A MGP PPARGC1A DMRT3 ANKMY1 AUH LTK
DDX54 SESN3 NOA1 INMT KY DTX2 ATG4A OXGR1 EFHC1 LDAF1 JPH3 ZNF347 CLSTN2 SORT1 ATG14 SH3PXD2A SOSTDC1 GULP1 SMARCA2 BRS3 LINC00324 MYO5A NFXL1 MIEN1 MINDY1
UVSSA EFHC2 SNPH ZNF143 FBXO2 RNF150 CBLN2 SERINC5 TMEM130 NPM2 KAT2B WFS1 ATP6V1C1 EIF4B EGF SSBP3 ZBTB4 MACC1 ATOSA DGAT2 MCCC1 PDILT ANKRD26 CLRN1 ZNF791
MED15 ABCA1 RAD21 LOC641746 ZBTB46 SLC2A4 NUDT13 DYNLT5 SCD5 SLC16A7 NECTIN1 CLDN8 FUT2 EDIL3 PFKM KLF3 MYO3B CCNO ABHD8 IDH2 EIF2B5 GABRG3 DIXDC1 OPRK1 ARHGAP24
SLC38A10 PDX1 GCNT1 NRDC GASK1B TRIM9 MBNL2 TMOD1 MFAP3L SPOCK2 SLC22A31 ZYG11B USF3 PPP2R2C KCNJ5-AS1 RBM38 BTBD2 AIFM1 DYRK3 SPAG11B FGFR2 PPM1A WDR86-AS1 BCAT1 UNC80
CDKL5 ABI3BP RPS25 NUDT4 KIF2C TLR6 KIF16B FAM110B RNF144B STMN1 C1orf74 SSTR1 IKZF2 MICALL1 HS6ST1 ADAM11 EPB41L4A ZDHHC9 EIF3L GIGYF1 PRC1 PLTP BMP2 SDR39U1 PGAP6
ARHGAP18 CPS1 SLX4 MYCT1 ERAL1 GOLGA2 ZNF671 AGTPBP1 EPAS1 KCTD20 ANKS6 RNF19A RTF1 TMEM273 IGSF3 KCNIP2 LOX CALY PDE4B CBLL2 VSTM2L ARHGEF17 PIK3C2B NFIL3 DNAH7
COL25A1 EHHADH LIPH EDARADD CXorf38 NLRP4 PCDHGA8 ADAM21 RXRA KBTBD12 CCDC127 FAM149A NXPE4 VPS54 ARAP3 AIF1L KDELR1 TRMT2A KLRF1 EPOR PIGV WDR45 ZNF20 IGFBPL1 DHTKD1
NFATC2 ZSWIM9 MPP1 SELENBP1 RERE SUFU GRIK2 SLC9A2 NUP37 NTRK2 LOC100507217 HOXB3 MRAS CDR1 MYO9B FAM168A SUSD4 PEX13 NOTCH3 MID2 PALM2AKAP2 PPP2R5A ACSS1 MAN1A1 SMAD9
COQ6 TMEM198B JPH2 ITPKB PSCA MITF GBF1 TSPAN18 NELL2 HMMR PDE4DIP POPDC1 RAI1 PACS1 ACADS PEX11A KCNK6 GCNT3 SPPL2A PCDHB15 L3MBTL3 RPE NGEF NOX5 FBN1
SGPP1 MICU1 LOC155060 DYSF HOXC13 COCH DSTN NBEA PRUNE1 SIAE SPAG9 CYP27A1 CDK16 CSTA RERG DCSTAMP RNASEK INTS3 STIL PATJ IQGAP2 LEMD2 ARSD UGT2B7 GAB2
FAT4 ADPGK LRRC3 CTNND1 SND1 TEKT2 TNS3 HINFP VPS13C LZTR1 TNFRSF8 ZNF608 IGFBP3 CUX1 TRPS1 REEP3 TGOLN2 RNASEL PPARA RASSF5 KLC1 NCSTN ZC4H2 PABIR2 COPS7A

Study: GSE40844
Link: http://www.ncbi.nlm.nih.gov/geo/query/acc.cgi?acc=GSE40844
